Silenced gene: UQCC2
Species: Homo sapiens
Database: CM4AI KOLF21J CRISPRi Gene Perturbation Atlas, Harmonizome

Up-regulated genes (253):
SPATA22, SLC22A7, SLC9A2, GPR179, UPB1, PRR19, NACA2, STX2, STMND1, TMEM45B, H2BC14, SLC5A9, PIP4P2, PLEKHG4B, INTS2, SPRN, PIK3IP1, C22orf42, RAD51AP1, SERPINE1, ETV2, DYDC1, MR1, GLIPR1L2, MSMP,
TOP2A, S100G, EBI3, MYOZ2, FER1L6, TMEM52B, SLC25A34, MB, ENTPD8, ALAS2, SLCO4A1, TRPV3, IRX5, GCKR, QSER1, SPATA31H1, NIPSNAP3B, NAT2, PLET1, KRT222, FZD9, CLEC4C, TCEA3, SEMG1, CCER2,
TRPM4, SRC, TMEM233, OR5H1, NDST3, BTN3A3, DND1, GOLGA6L4, MPL, CARD6, CCDC170, FEZ2, NUTM2A, VMA22, HES4, NOX1, ABHD15, XPNPEP1, TFPI, CRIP1, ZNG1F, ZMYND15, SHROOM3, KLK12, ZNF768,
ERICH5, CLCN1, PPP1R36, TRPV5, TRIM22, THPO, SLITRK3, POU3F2, POU2F3, MFAP4, STXBP1, CALCR, MYBPC1, TM7SF3, ZNF285, RAB44, NPY, ZFHX3, NRG2, VCX, TRDMT1, NLRP14, ATP6V0D2, CNTFR, TSPAN1,
PDE2A, GP1BB, RASGRP3, AMFR, MYO15A, CSAG3, RIMBP2, OR3A2, SLC47A2, SDK2, VN1R1, LRRC38, PRELP, TMEM40, WNK2, CROCC2, TUBA3D, CD5L, HCRTR2, CFHR3, ACCSL, SGCG, GFY, DNAAF8, C1orf146,
ZXDB, MUC5B, LGR6, MRPL55, RTL9, TMCO2, LIME1, BRIP1, EMCN, PADI4, XCR1, HSPB6, PTGDR, SSTR3, RNF207, ZNF506, NEU4, ATOH7, ODAPH, CHI3L2, F5, LRRIQ3, ITGBL1, OR2AG1, AMBP,
STN1, NOX3, PTPRQ, OCA2, CHIT1, NRBP2, PRPH2, ARSD, TGM6, TAFAZZIN, RGS11, MAGEA2, TPI1, TRAM1L1, MUC17, FBXO4, TPPP2, GPT, LACTB2, HRH4, BIRC7, CKAP2L, CBFA2T3, TCERG1, SIX6,
BCL2A1, TSHZ1, TFEC, SCGN, SSTR5, DGKI, FANCI, TCEA2, GCSAM, MAP6, IL36R, CMTM8, GRAPL, NUTM2D, BACE1, BTBD19, DYSF, PCDHA6, CTXN2, FGF22, NUTM2B, RPEL1, CD36, PAX3, MEIKIN,
MAMDC4, H1-6, CD8B, RAE1, GRAMD2A, ECM1, GAS2L3, ALOX15, BHLHA9, ONECUT2, LRRC55, TMEM275, CRX, SKA1, CNTN1, OBI1, TDO2, ARL13A, LTBP2, SMKR1, CXCR5, IMPG1, NPPA, PAX7, AGPS,
ELF4, KCNJ2, SYCP1, BDKRB2, LRRK2, NOTCH4, ASGR2, MGAT4B, FNDC7, TEKT5, CAPS, ATG12, GPR150, CDKN2B, GNGT2, HAPLN1, PCP4L1, NLRP3, NEXMIF, CDH22, TMEM86B, SPINK6, CSMD3, TEKT2, ARMCX5,
SLC25A30, RAB36, C2CD4B
